# LJP005 SKBR3 24H-neratinib-3.33

Organism: Homo sapiens
Source: Enrichr library LINCS L1000 Chem Pert
Set type: genes differentially expressed after treatment with a drug or compound
Resource: https://clue.io/

Up-regulated or higher (58):
ABCA1, MVP, CAMK2N1, RABGAP1L, DDX17, CCDC92, FNDC3B, RETREG1, TARBP1, CDKN1C, NEAT1, HMOX1, EPHX1, NIBAN1, WIPI1, PLEKHA5, CRISP3, NMRK1, LAMA4, PXDN, DDIT4, H2BC12, CASP1, CBS, FNBP1L,
PLCB4, DEFB1, N4BP2L2, TLE1, ELF5, ECHDC2, TFPI2, TSC22D3, IFITM1, ATF4, H2BC5, LOC100272216, TFPI, H2AC6, PPFIBP2, PEG3, SNHG32, CERK, PHGDH, CPD, ADM, LGALS3, SULT1A1, SLC2A10, WNT5A,
GAS6, EIF4EBP1, CARS1, DDX42, MARCKS, CSAD, AMACR, PDLIM1

Down-regulated or lower (83):
- ACOT7 (acyl-CoA thioesterase 7)
- AEBP1 (AE binding protein 1)
- ARPP19 (cAMP regulated phosphoprotein 19)
- ATAD2 (ATPase family AAA domain containing 2)
- BAZ1A (bromodomain adjacent to zinc finger domain 1A)
- BIRC5 (baculoviral IAP repeat containing 5)
- BMP2 (bone morphogenetic protein 2)
- CCL2 (C-C motif chemokine ligand 2)
- CCN1 (cellular communication network factor 1)
- CCN2 (cellular communication network factor 2)
- CCNA2 (cyclin A2)
- CDC20 (cell division cycle 20)
- CDC25A (cell division cycle 25A)
- CDC42 (cell division cycle 42)
- CDH11 (cadherin 11)
- CDK1 (cyclin dependent kinase 1)
- CDKN3 (cyclin dependent kinase inhibitor 3)
- CENPA (centromere protein A)
- CKS2 (CDC28 protein kinase regulatory subunit 2)
- COL10A1 (collagen type X alpha 1 chain)
- COL11A1 (collagen type XI alpha 1 chain)
- COMP (cartilage oligomeric matrix protein)
- CXCL13 (C-X-C motif chemokine ligand 13)
- CXCL8 (C-X-C motif chemokine ligand 8)
- CYP1B1 (cytochrome P450 family 1 subfamily B member 1)
- DCN (decorin)
- DPYSL2 (dihydropyrimidinase like 2)
- DTL (denticleless E3 ubiquitin protein ligase adapter)
- DUOX2 (dual oxidase 2)
- EZH2 (enhancer of zeste 2 polycomb repressive complex 2 subunit)
- GFUS (GDP-L-fucose synthase)
- GINS2 (GINS complex subunit 2)
- GPRC5A (G protein-coupled receptor class C group 5 member A)
- H4C3 (H4 clustered histone 3)
- HMGB2 (high mobility group box 2)
- HOPX (HOP homeobox)
- IGFBP2 (insulin like growth factor binding protein 2)
- IL13RA2 (interleukin 13 receptor subunit alpha 2)
- KPNA2 (karyopherin subunit alpha 2)
- LAPTM5 (lysosomal protein transmembrane 5)
- LGALS4 (galectin 4)
- LTB (lymphotoxin beta)
- LTF (lactotransferrin)
- LUM (lumican)
- MGP (matrix Gla protein)
- MKI67 (marker of proliferation Ki-67)
- MYBL2 (MYB proto-oncogene like 2)
- MYCBP (MYC binding protein)
- NELL2 (neural EGFL like 2)
- NPY (neuropeptide Y)
- NPY1R (neuropeptide Y receptor Y1)
- NUSAP1 (nucleolar and spindle associated protein 1)
- PBK (PDZ binding kinase)
- PEA15 (proliferation and apoptosis adaptor protein 15)
- PI3 (peptidase inhibitor 3)
- PLEK2 (pleckstrin 2)
- PLK1 (polo like kinase 1)
- PLXNA2 (plexin A2)
- PNP (purine nucleoside phosphorylase)
- POSTN (periostin)
- PPIC (peptidylprolyl isomerase C)
- PRC1 (protein regulator of cytokinesis 1)
- PRSS2 (serine protease 2)
- PTGDS (prostaglandin D2 synthase)
- RRM2 (ribonucleotide reductase regulatory subunit M2)
- S100A7 (S100 calcium binding protein A7)
- SLC1A1 (solute carrier family 1 member 1)
- SLC5A3 (solute carrier family 5 member 3)
- SMC1A (structural maintenance of chromosomes 1A)
- SMC4 (structural maintenance of chromosomes 4)
- SPARCL1 (SPARC like 1)
- SPON1 (spondin 1)
- SPP1 (secreted phosphoprotein 1)
- STMN1 (stathmin 1)
- TACC3 (transforming acidic coiled-coil containing protein 3)
- TFF1 (trefoil factor 1)
- TMEM97 (transmembrane protein 97)
- TMX1 (thioredoxin related transmembrane protein 1)
- TOP2A (DNA topoisomerase II alpha)
- TUBB4B (tubulin beta 4B class IVb)
- TYMS (thymidylate synthetase)
- UBE2S (ubiquitin conjugating enzyme E2 S)
- ZWINT (ZW10 interacting kinetochore protein)
